Vismodegib_LS 180
Homo sapiens, Harmonizome dataset Tahoe Therapeutics Tahoe 100M Perturbation Atlas

Vismodegib perturbation in LS 180 cell line (Tahoe Therapeutics)

Set type: drug perturbation
Association: gene-drug perturbation associations by differential expression of gene following drug perturbation
Measurement: gene expression by RNA-seq

Increased expression (100):
TAS2R14, BTBD9, TMF1, MBD5, SLCO1B3, ASCC3, SOS1, RIGI, CCSER1, H1-4, AP3B1, LAMB3, ISG15, RPS2, VCL, PHF3, XRN1, RBM25, SCD, CDC42BPA, METTL15, EREG, STAU2, TTC3, TRPM7,
CANX, N4BP2L2, SMARCA5, NPM1, SAMD4A, DYM, ONECUT3, NARS1, LARS1, SDC4, COG6, B4GALNT3, POLR2B, LAMA4, PTPRK, KDM3A, EEF1A1, RPL6, PDLIM5, RSL1D1, HNRNPH1, RPL3, SRSF1, MTAP, CAMKMT,
PPFIA1, NAB1, CADPS2, PTPN11, NALF1, PTPRG, HNRNPU, ZC3HAV1, SLC7A11, MYSM1, EPB41, GAN, IGF2BP3, MPRIP, KMT2C, ACSS2, GOLGA2, MYOF, VPS53, MARS1, COMMD10, NPC1, PAPOLA, PMM2, PNRC1,
HADHA, UMAD1, RPL13A, FDPS, EP300, MAP4, ZZEF1, EXOC6B, HERC4, TMSB4X, COG7, MMS22L, TUT7, EXOC4, HEATR5A, PGM3, HSD17B12, PLCH1, MYL6, SND1, ZFC3H1, ANKHD1, OSBPL10, ILF3, TRAPPC9

Decreased expression (100):
- GAPDH (glyceraldehyde-3-phosphate dehydrogenase)
- NDRG1 (N-myc downstream regulated 1)
- HSP90B1 (heat shock protein 90 beta family member 1)
- MUC6 (mucin 6, oligomeric mucus/gel-forming (gene/pseudogene))
- PTMA (prothymosin alpha)
- TXNIP (thioredoxin interacting protein)
- GPRC5A (G protein-coupled receptor class C group 5 member A)
- ATP1B1 (ATPase Na+/K+ transporting subunit beta 1)
- FTH1 (ferritin heavy chain 1)
- PHLDA1 (pleckstrin homology like domain family A member 1)
- PABPC1 (poly(A) binding protein cytoplasmic 1)
- LDHA (lactate dehydrogenase A)
- FAT1 (FAT atypical cadherin 1)
- MUC5AC (mucin 5AC, oligomeric mucus/gel-forming)
- ITGA6 (integrin subunit alpha 6)
- HSP90AA1 (heat shock protein 90 alpha family class A member 1)
- SLC12A2 (solute carrier family 12 member 2)
- RBPJ (recombination signal binding protein for immunoglobulin kappa J region)
- EZR (ezrin)
- ANXA2 (annexin A2)
- HSPA5 (heat shock protein family A (Hsp70) member 5)
- FLNB (filamin B)
- ESYT2 (extended synaptotagmin 2)
- CEMIP (cell migration inducing hyaluronidase 1)
- HMGA1 (high mobility group AT-hook 1)
- EPS8 (EGFR pathway substrate 8, signaling adaptor)
- PTBP3 (polypyrimidine tract binding protein 3)
- PDIA3 (protein disulfide isomerase family A member 3)
- ERO1A (endoplasmic reticulum oxidoreductase 1 alpha)
- HSPD1 (heat shock protein family D (Hsp60) member 1)
- S100A6 (S100 calcium binding protein A6)
- ZNF292 (zinc finger protein 292)
- SETD5 (SET domain containing 5)
- FAM13A (family with sequence similarity 13 member A)
- POTEF (POTE ankyrin domain family member F)
- P4HA1 (prolyl 4-hydroxylase subunit alpha 1)
- TSC22D2 (TSC22 domain family member 2)
- LRCH1 (leucine rich repeats and calponin homology domain containing 1)
- FHIP1A (FHF complex subunit HOOK interacting protein 1A)
- ATP8B1 (ATPase phospholipid transporting 8B1)
- TMSB10 (thymosin beta 10)
- SPTBN1 (spectrin beta, non-erythrocytic 1)
- FNDC3B (fibronectin type III domain containing 3B)
- RPL23 (ribosomal protein L23)
- LRRFIP1 (LRR binding FLII interacting protein 1)
- TNFRSF10B (TNF receptor superfamily member 10b)
- MUC17 (mucin 17, cell surface associated)
- RPS6 (ribosomal protein S6)
- KMT2E (lysine methyltransferase 2E (inactive))
- BAIAP2L1 (BAR/IMD domain containing adaptor protein 2 like 1)
- KRT19 (keratin 19)
- UBA6 (ubiquitin like modifier activating enzyme 6)
- RPL35A (ribosomal protein L35a)
- TNS4 (tensin 4)
- S100A10 (S100 calcium binding protein A10)
- ARHGAP12 (Rho GTPase activating protein 12)
- TPT1 (tumor protein, translationally-controlled 1)
- SERPINB1 (serpin family B member 1)
- PERP (p53 apoptosis effector related to PMP22)
- CD55 (CD55 molecule (Cromer blood group))
- YWHAZ (tyrosine 3-monooxygenase/tryptophan 5-monooxygenase activation protein zeta)
- RREB1 (ras responsive element binding protein 1)
- MED13 (mediator complex subunit 13)
- HILPDA (hypoxia inducible lipid droplet associated)
- LGALS3 (galectin 3)
- PELI1 (pellino E3 ubiquitin protein ligase 1)
- JMJD1C (jumonji domain containing 1C)
- PPP2R2A (protein phosphatase 2 regulatory subunit Balpha)
- MED13L (mediator complex subunit 13L)
- ERC2 (ELKS/RAB6-interacting/CAST family member 2)
- TPM4 (tropomyosin 4)
- RAP1B (RAP1B, member of RAS oncogene family)
- RAB11FIP1 (RAB11 family interacting protein 1)
- PSD3 (pleckstrin and Sec7 domain containing 3)
- PCBP2 (poly(rC) binding protein 2)
- DSPP (dentin sialophosphoprotein)
- WAC (WW domain containing adaptor with coiled-coil)
- EMP1 (epithelial membrane protein 1)
- ATP2B1 (ATPase plasma membrane Ca2+ transporting 1)
- ITGB4 (integrin subunit beta 4)
- TCF7L2 (transcription factor 7 like 2)
- RPLP0 (ribosomal protein lateral stalk subunit P0)
- UBE2H (ubiquitin conjugating enzyme E2 H)
- PGK1 (phosphoglycerate kinase 1)
- FOSL1 (FOS like 1, AP-1 transcription factor subunit)
- KRT18 (keratin 18)
- FNBP1L (formin binding protein 1 like)
- DLG1 (discs large MAGUK scaffold protein 1)
- FOS (Fos proto-oncogene, AP-1 transcription factor subunit)
- LOC112694756 (uncharaterized LOC112694756)
- PARD3 (par-3 family cell polarity regulator)
- LGALS4 (galectin 4)
- CD46 (CD46 molecule)
- CEACAM5 (CEA cell adhesion molecule 5)
- WDR45B (WD repeat domain 45B)
- GMDS (GDP-mannose 4,6-dehydratase)
- CCNY (cyclin Y)
- ARIH1 (ariadne RBR E3 ubiquitin protein ligase 1)
- FHL2 (four and a half LIM domains 2)
- EEF1G (eukaryotic translation elongation factor 1 gamma)
